Organism: Homo sapiens
Source: Harmonizome dataset Tahoe Therapeutics Tahoe 100M Perturbation Atlas
Set type: drug perturbation
Association: gene-drug perturbation associations by differential expression of gene following drug perturbation
Measurement: gene expression by RNA-seq

Increased expression (100):
- VIM (vimentin)
- PTMA (prothymosin alpha)
- HSP90AB1 (heat shock protein 90 alpha family class B member 1)
- TMSB10 (thymosin beta 10)
- ALDH1A1 (aldehyde dehydrogenase 1 family member A1)
- HSPD1 (heat shock protein family D (Hsp60) member 1)
- HSP90AA1 (heat shock protein 90 alpha family class A member 1)
- NAP1L1 (nucleosome assembly protein 1 like 1)
- RPL23 (ribosomal protein L23)
- AHNAK (AHNAK nucleoprotein)
- CALR (calreticulin)
- RPS27A (ribosomal protein S27a)
- KRR1 (KRR1 small subunit processome component)
- EEF2 (eukaryotic translation elongation factor 2)
- ECT2 (epithelial cell transforming 2)
- HNRNPA2B1 (heterogeneous nuclear ribonucleoprotein A2/B1)
- MYL6 (myosin light chain 6)
- PABPC1 (poly(A) binding protein cytoplasmic 1)
- HNRNPH1 (heterogeneous nuclear ribonucleoprotein H1)
- RPL37 (ribosomal protein L37)
- CLDN1 (claudin 1)
- KPNB1 (karyopherin subunit beta 1)
- ANXA1 (annexin A1)
- PTGES3 (prostaglandin E synthase 3)
- ACTG1 (actin gamma 1)
- BIRC3 (baculoviral IAP repeat containing 3)
- RPS3 (ribosomal protein S3)
- MYL12B (myosin light chain 12B)
- TPT1 (tumor protein, translationally-controlled 1)
- RPS12 (ribosomal protein S12)
- RPL37A (ribosomal protein L37a)
- TOP2A (DNA topoisomerase II alpha)
- HDGF (heparin binding growth factor)
- AKAP12 (A-kinase anchoring protein 12)
- RPL4 (ribosomal protein L4)
- HLA-A (major histocompatibility complex, class I, A)
- IFIH1 (interferon induced with helicase C domain 1)
- PA2G4 (proliferation-associated 2G4)
- CENPF (centromere protein F)
- SMC4 (structural maintenance of chromosomes 4)
- LDHA (lactate dehydrogenase A)
- EIF4A1 (eukaryotic translation initiation factor 4A1)
- PCBP2 (poly(rC) binding protein 2)
- ENO1 (enolase 1)
- LDHB (lactate dehydrogenase B)
- MKI67 (marker of proliferation Ki-67)
- NPM1 (nucleophosmin 1)
- AREG (amphiregulin)
- TPI1 (triosephosphate isomerase 1)
- YWHAE (tyrosine 3-monooxygenase/tryptophan 5-monooxygenase activation protein epsilon)
- TPX2 (TPX2 microtubule nucleation factor)
- FUS (FUS DNA/RNA binding protein)
- SYNCRIP (synaptotagmin binding cytoplasmic RNA interacting protein)
- TM4SF1 (transmembrane 4 L six family member 1)
- RPL35A (ribosomal protein L35a)
- HSPA5 (heat shock protein family A (Hsp70) member 5)
- DNAJC5 (DnaJ heat shock protein family (Hsp40) member C5)
- MYL12A (myosin light chain 12A)
- RPS4X (ribosomal protein S4 X-linked)
- RPL19 (ribosomal protein L19)
- NOLC1 (nucleolar and coiled-body phosphoprotein 1)
- PGK1 (phosphoglycerate kinase 1)
- SERPINB2 (serpin family B member 2)
- HMGB1 (high mobility group box 1)
- DDX3X (DEAD-box helicase 3 X-linked)
- RPLP1 (ribosomal protein lateral stalk subunit P1)
- RBM25 (RNA binding motif protein 25)
- GASK1B (golgi associated kinase 1B)
- NLGN1 (neuroligin 1)
- HNRNPR (heterogeneous nuclear ribonucleoprotein R)
- S100A6 (S100 calcium binding protein A6)
- RPL7A (ribosomal protein L7a)
- RPS24 (ribosomal protein S24)
- NAMPT (nicotinamide phosphoribosyltransferase)
- EEF1G (eukaryotic translation elongation factor 1 gamma)
- YBX1 (Y-box binding protein 1)
- HNRNPA1 (heterogeneous nuclear ribonucleoprotein A1)
- CSDE1 (cold shock domain containing E1)
- MARCHF6 (membrane associated ring-CH-type finger 6)
- SERBP1 (SERPINE1 mRNA binding protein 1)
- NUCKS1 (nuclear casein kinase and cyclin dependent kinase substrate 1)
- HMGB2 (high mobility group box 2)
- KHDRBS1 (KH RNA binding domain containing, signal transduction associated 1)
- TMPO (thymopoietin)
- SCD (stearoyl-CoA desaturase)
- CELF2 (CUGBP Elav-like family member 2)
- EDARADD (EDAR associated via death domain)
- TCOF1 (treacle ribosome biogenesis factor 1)
- SLC38A1 (solute carrier family 38 member 1)
- RPL12 (ribosomal protein L12)
- RACK1 (receptor for activated C kinase 1)
- RPS17 (ribosomal protein S17)
- SLC25A36 (solute carrier family 25 member 36)
- ABCF1 (ATP binding cassette subfamily F member 1)
- CNRIP1 (cannabinoid receptor interacting protein 1)
- NACA (nascent polypeptide associated complex subunit alpha)
- RPS8 (ribosomal protein S8)
- RAD21 (RAD21 cohesin complex component)
- KHSRP (KH-type splicing regulatory protein)
- H1-0 (H1.0 linker histone)

Decreased expression (100):
SEMA3A, MMP12, GAPDH, RPS2, JMJD1C, ZBTB20, ERC1, HMGA2, SEMA3C, PDE4D, ERRFI1, ANKRD17, WNK1, NFAT5, USP34, ZNF804A, ANKRD12, RABGAP1L, CLTC, IMMP2L, EHBP1, TAS2R14, PCDH7, UAP1, ITGB1,
CCSER1, DPYD, EXOC6B, NABP1, MBD5, NIPBL, ZSWIM6, TRIO, INTS6, ZNF638, EXOC4, FBXO11, TENM3, VTI1A, RAPGEF6, SIPA1L1, GOLGB1, HIVEP2, DCBLD2, IL6ST, ASPH, ARL15, ARID1B, PIK3CA, RTN4,
AGAP1, ANK2, SLC2A3, TNRC6B, YAP1, VPS13B, GOLGA4, PRKCE, EPHA5, CAMKMT, LRRTM4, NKTR, BCAS3, RAB10, PCDH9, ARIH1, SBF2, RNF13, LRBA, REV3L, KDM5A, FNIP1, ZFAND3, NEBL, PATJ,
NEGR1, AUTS2, DIP2B, PRKN, NF1, SLC7A11, AFF4, AGO3, POLR2A, L3MBTL4, RICTOR, ANKS1B, SLC38A2, BIRC6, AP3B1, LPP, IGF2BP3, PHF3, NR5A2, RAB7A, ITSN2, TXNRD1, GSK3B, ANKHD1, ACAP2

Gene set: Rimonabant (Hydrochloride)_A-427
Rimonabant (Hydrochloride) perturbation in A-427 cell line (Tahoe Therapeutics)
